Gene list: Procainamide (hydrochloride)_Hs 766T
Species: Homo sapiens
Database: Harmonizome dataset Tahoe Therapeutics Tahoe 100M Perturbation Atlas
Description: Procainamide (hydrochloride) perturbation in Hs 766T cell line (Tahoe Therapeutics)
Set type: drug perturbation
Association: gene-drug perturbation associations by differential expression of gene following drug perturbation
Measurement: gene expression by RNA-seq

Increased expression (100):
CLU, MTSS1, FLNB, ITGA2, RPS12, RPL21, HSP90AB1, ST3GAL6, RPS2, RPS6, RPS3, ALCAM, MSN, ARL6IP1, IL1RAPL1, NPM1, RPS8, MEF2A, RAI14, HNRNPU, PRRC2C, RIN2, SLC35F3, TPT1, FOSL1,
PALM2AKAP2, SQSTM1, KTN1, RPLP2, BZW1, CALM2, NAV2, TIMP3, THOC2, DOCK5, YWHAE, ENO1, SET, MACF1, LAMC2, PDGFB, S100A2, RSL1D1, ANP32B, CAPRIN2, RPS29, SBF2, BCAR3, CAPN2, RPL37A,
NAP1L1, SIPA1L3, ANLN, NDUFB9, TPX2, RPS7, DSTN, RPL12, CNRIP1, ANXA5, AKAP13, CSTB, NACA, KIAA1217, RPL7A, ETS1, NAB1, DNAJC5, SRRM1, RPL30, SPATS2, RPS27, RNF217, MKI67, ASAP2,
TMEM165, TMF1, HADHA, RPL23, HIVEP3, PRKRIP1, SLMAP, TM4SF1, PSMA7, SMYD3, VCL, RTN4, TOP2A, SLTM, YWHAQ, ITCH, KCNMA1, RABGEF1, CDKN2A, ATRX, XRN1, TPM3, TAF1D, VMP1, RPL26

Decreased expression (100):
NDRG1, GAPDH, CD55, LOC112694756, TGM2, APLP2, IGF2, FTH1, PPDPF, PKM, LDHA, POTEF, TMSB10, SCD, ACTN4, ANXA1, HSPG2, S100A10, H1-0, MYOF, CYB5R3, PODXL, MBNL2, SULF1, BSG,
COPA, TMSB4X, CD44, EEF2, SLC2A1, ERO1A, MORF4L2, LAMA5, SLC38A2, LMAN1, KRT17, IFITM3, TINAGL1, SFTPA2, SULF2, MT1X, YBX1, PHLDA1, FTL, ARF1, UBC, FLNA, SERINC3, SHC1, MARCKS,
INTS6, IFITM1, P4HB, PLEC, PCDH1, PFN1, PJA2, ABL2, ANKRD28, DPM1, HSP90B1, SLCO4A1, RPLP1, HOOK2, FNDC3B, EPHA2, ANXA2, EZR, SDHA, ATP5F1B, CAV1, NFIB, TXNRD1, RBPJ, MRPS6,
ITGB4, ZNFX1, ALDH3A1, PLTP, FOSB, TMEM123, RAP1B, COG6, POLR2A, TAGLN2, LAMC1, CMIP, RPL35A, CBX3, LMO7, JMJD1C, PLEKHA1, CEMIP, CTSD, PNRC1, VDAC1, NFATC2, FOXP1, UBE2H, SCARB2
